BRD-K33182644_2-[(3-methylphenyl)amino]-5H-[1,3,4]thiadiazolo[2,3-b]quinazolin-5-one NCGC00071218-02_MCF7_6.0_h_10.0_um
Homo sapiens, Harmonizome dataset LINCS L1000 CMAP Signatures of Differentially Expressed Genes for Small Molecules

Set type: small molecule perturbation
Association: gene-small molecule associations by differential expression of gene following small molecule perturbation
Measurement: gene expression by L1000 assay

Increased expression (38):
ZNF395, MYO6, AREG, KCNK1, FGFR2, TIPARP, TF, STK10, SYNM, 1060P11.3, KRT5, NR4A2, VIM, HPGD, VTCN1, TFAP2A, CAV1, CXCR4, ACTG2, KRT81, EMP1, SFRP1, CALR, PEG10, CAV2,
NES, DST, PAPSS2, DPT, WFDC1, NFIB, KRT15, CRABP1, PHLDA1, CD24, SLC12A2, GAS1, SRGN

Decreased expression (30):
- AKAP7 (A-kinase anchoring protein 7)
- ATP9A (ATPase phospholipid transporting 9A)
- AUTS2 (activator of transcription and developmental regulator AUTS2)
- CASK (calcium/calmodulin dependent serine protein kinase)
- CST3 (cystatin C)
- DAPK1 (death associated protein kinase 1)
- DCK (deoxycytidine kinase)
- DUSP1 (dual specificity phosphatase 1)
- FOS (Fos proto-oncogene, AP-1 transcription factor subunit)
- GRSF1 (G-rich RNA sequence binding factor 1)
- GSTP1 (glutathione S-transferase pi 1)
- HNMT (histamine N-methyltransferase)
- HOXB2 (homeobox B2)
- LGALS3BP (galectin 3 binding protein)
- MSLN (mesothelin)
- PSAP (prosaposin)
- RUFY3 (RUN and FYVE domain containing 3)
- SCO2 (synthesis of cytochrome C oxidase 2)
- SEL1L3 (SEL1L family member 3)
- SLC1A1 (solute carrier family 1 member 1)
- SLC4A4 (solute carrier family 4 member 4)
- SPEN (spen family transcriptional repressor)
- SPOCK1 (SPARC (osteonectin), cwcv and kazal like domains proteoglycan 1)
- TGFBI (transforming growth factor beta induced)
- TIMM9 (translocase of inner mitochondrial membrane 9)
- TNFSF10 (TNF superfamily member 10)
- UCKL1 (uridine-cytidine kinase 1 like 1)
- UTP3 (UTP3 small subunit processome component)
- VLDLR (very low density lipoprotein receptor)
- YTHDF1 (YTH N6-methyladenosine RNA binding protein F1)
